Set: Annotated functions candidate summary genes, PMC5796689 (Table2)
Species: Homo sapiens
Database: Enrichr library Table Mining of CRISPR Studies
Study: PMC5796689
Set type: hits from tables of published CRISPR screens

Genes (16):
APOA2, ARFRP1, ARG1, ASS1, CTH, CYP2E1, FABP4, FGB, HPX, NR1H2, P4HB, PFN1, SARDH, SLC39A7, SOD1, TRF
